Gene set: EPB41
Species: Homo sapiens
Database: Harmonizome dataset CM4AI KOLF21J CRISPRi Gene Perturbation Atlas
Description: erythrocyte membrane protein band 4.1. The protein encoded by this gene, together with spectrin and actin, constitute the red cell membrane cytoskeletal network. This complex plays a critical role in erythrocyte shape and deformability. Mutations in this gene are associated with type 1 elliptocytosis (EL1). Alternatively spliced transcript variants encoding different isoforms have been described for this gene.[provided by RefSeq, Oct 2009] (NCBI Entrez Gene Database, 2035)
Set type: gene perturbation
Association: gene-gene perturbation associations by differential expression of gene A following perturbation of gene B
Measurement: gene expression by RNA-seq

Increased expression (239):
TMPRSS11A, GJA10, OR2AG1, PTH2, PAX3, SLC16A8, PLCH2, C6orf58, CD300A, GDNF, BATF, RSPO1, TOMM20L, HORMAD2, UPK3A, CD96, DNAJC5G, SLC5A7, SCG2, ADGRE3, SERPINA10, CD19, MC4R, RSPH6A, WNT3A,
GABRA4, ASPA, GYPE, PTGER4, RPL3L, SPNS2, RGPD4, KCNE2, CD69, CRX, DPPA3, PCGF1, TMEM82, OC90, PTGER3, GUCY2F, MFAP5, C19orf67, GPR22, GIMAP4, SP7, REN, RFPL3, THRSP, TRPV2,
RAPSN, NOTUM, SHE, NDRG1, LIPT2-AS1, DDC, GBP1, C3AR1, CCER2, C9orf43, USP47, TREX2, MYEOV, TSPAN8, LY6H, PRDM7, NFIC, CCN6, SPMIP3, CIMAP1D, GREP1, ACP7, CFAP73, GSG1L2, UBE2L5,
SEPTIN12, CFAP141, CALHM5, PLAAT2, FAM107A, TMEM119, WNT9B, CYP3A4, MSX2, BBS5, TUBA3D, C1orf87, PCDHB13, RAB44, CD300LG, REG3G, FPR2, SLC22A14, CXCL14, SCRT1, GDF9, GPR83, HAL, PLEK2, PABPC1L2A,
MTMR11, UTS2, CLSTN3, RASAL3, ZAN, TLR2, TSSK4, ACKR3, LCNL1, CST1, FATE1, SPOP, BTNL2, AQP6, HHATL, LEPROT, LCN1, TTLL10, ARHGAP20, KCNK7, SHOX, NTSR2, MAGEB17, TMEM150B, PAG1,
NGB, NPIPB15, LOXHD1, TMEM132D, LRRIQ3, CPA2, HUS1B, KCNA7, ABI3, PCDH20, GBX1, LMX1A, GOLGA8K, OR52N2, ART4, CHST5, NAT1, ANAPC7, SLC38A3, POU2AF1, LMOD3, IL40, HELT, KLK11, RELN,
HTR1B, CDH17, ADGRD1, ZMYND15, POTEI, PNOC, ACRBP, RHOJ, FCGR3A, TSSK1B, IRX4, LOXL4, GPRC5D, TRAF3IP3, IFITM10, TWIST1, CYP4B1, CYSRT1, LRRC63, VSX1, OVCH1, GAD2, LRRIQ4, CLCF1, GPRC5A,
FGF6, PCDHGA11, MST1R, SLCO1C1, VTCN1, RHAG, RASSF9, TMEM86A, TRPM2, TMPRSS13, CCDC166, NGRN, PSME1, RUNDC1, TMEM108, TRHR, OXTR, MCOLN3, DCLRE1B, FXYD2, TRIM33, TRHDE, CCDC7, DEPDC5, TMEM267,
NR3C2, ADGRB3, ZNF654, ABCB7, KCNAB2, EGR2, DNAJC18, UNC5D, LIPG, PLIN5, SULF1, JPH4, LRRC41, ARHGEF40, KIF23, BUB1, PRKCE, PWP1, SRP19, TMEM192, USP43, TUBG2, AGPAT1, MRFAP1L1, IFTAP,
ARHGEF26, HSD11B2, SURF2, CD58, MSH3, MEGF6, EPB41L4B, C1S, LARP4, MARVELD2, EMC1, RNF19A, NDUFA1, CAVIN3

Decreased expression (109):
- GRIP2 (glutamate receptor interacting protein 2)
- EDEM2 (ER degradation enhancing alpha-mannosidase like protein 2)
- RUMY3 (RUMY family member 3)
- SULT1A2 (sulfotransferase family 1A member 2)
- PML (PML nuclear body scaffold)
- EFNA1 (ephrin A1)
- ARHGEF19 (Rho guanine nucleotide exchange factor 19)
- PRKAA1 (protein kinase AMP-activated catalytic subunit alpha 1)
- SRRM5 (serine/arginine repetitive matrix 5)
- ZNF136 (zinc finger protein 136)
- LETMD1 (LETM1 domain containing 1)
- RXRB (retinoid X receptor beta)
- TECTA (tectorin alpha)
- CASS4 (Cas scaffold protein family member 4)
- MAP3K5 (mitogen-activated protein kinase kinase kinase 5)
- SGCZ (sarcoglycan zeta)
- CD101 (CD101 molecule)
- EPB41 (erythrocyte membrane protein band 4.1)
- ZIC1 (Zic family zinc finger 1)
- OIP5 (Opa interacting protein 5)
- AP1AR (adaptor related protein complex 1 associated regulatory protein)
- ATP6V1G1 (ATPase H+ transporting V1 subunit G1)
- LACTB2 (lactamase beta 2)
- SPATA12 (spermatogenesis associated 12)
- RBPJL (recombination signal binding protein for immunoglobulin kappa J region like)
- GAS1 (growth arrest specific 1)
- RASL11B (RAS like family 11 member B)
- MYRF (myelin regulatory factor)
- PLCXD3 (phosphatidylinositol specific phospholipase C X domain containing 3)
- DGKZ (diacylglycerol kinase zeta)
- VANGL2 (VANGL planar cell polarity protein 2)
- MS4A12 (membrane spanning 4-domains A12)
- NIBAN3 (niban apoptosis regulator 3)
- TRAM1L1 (translocation associated membrane protein 1 like 1)
- BTBD18 (BTB domain containing 18)
- PCDHGA12 (protocadherin gamma subfamily A, 12)
- ZNF566 (zinc finger protein 566)
- DGLUCY (D-glutamate cyclase)
- COX7A1 (cytochrome c oxidase subunit 7A1)
- SPATA20 (spermatogenesis associated 20)
- FER1L6 (fer-1 like family member 6)
- LOC105378220
- GRIN2C (glutamate ionotropic receptor NMDA type subunit 2C)
- DRICH1 (aspartate rich 1)
- FCRL5 (Fc receptor like 5)
- SERF1B (small EDRK-rich factor 1B)
- CD86 (CD86 molecule)
- CHAD (chondroadherin)
- GP1BA (glycoprotein Ib platelet subunit alpha)
- VILL (villin like)
- MAP10 (microtubule associated protein 10)
- TUBA8 (tubulin alpha 8)
- PACRG (parkin coregulated)
- TMEM253 (transmembrane protein 253)
- CD53 (CD53 molecule)
- DAPL1 (death associated protein like 1)
- KCNN4 (potassium calcium-activated channel subfamily N member 4)
- CDK20 (cyclin dependent kinase 20)
- B4GALNT1 (beta-1,4-N-acetyl-galactosaminyltransferase 1)
- GRIN3B (glutamate ionotropic receptor NMDA type subunit 3B)
- GDPD4 (glycerophosphodiester phosphodiesterase domain containing 4)
- TTBK1 (tau tubulin kinase 1)
- LRRC36 (leucine rich repeat containing 36)
- TIMMDC1 (translocase of inner mitochondrial membrane domain containing 1)
- TMPO (thymopoietin)
- RUFY4 (RUN and FYVE domain containing 4)
- SLC17A7 (solute carrier family 17 member 7)
- SNX19 (sorting nexin 19)
- GPATCH1 (G-patch domain containing 1)
- SKIC8 (SKI8 subunit of superkiller complex)
- ARPC5L (actin related protein 2/3 complex subunit 5 like)
- TWF1 (twinfilin actin binding protein 1)
- PARL (presenilin associated rhomboid like)
- PIGF (phosphatidylinositol glycan anchor biosynthesis class F)
- TWSG1 (twisted gastrulation BMP signaling modulator 1)
- FAXC (failed axon connections homolog, metaxin like GST domain containing)
- SMAD6 (SMAD family member 6)
- OXNAD1 (oxidoreductase NAD binding domain containing 1)
- ARRB1 (arrestin beta 1)
- IFT81 (intraflagellar transport 81)
- TIMM9 (translocase of inner mitochondrial membrane 9)
- GABRQ (gamma-aminobutyric acid type A receptor subunit theta)
- LPAR6 (lysophosphatidic acid receptor 6)
- ZNF470 (zinc finger protein 470)
- PRRG1 (proline rich and Gla domain 1)
- ALKBH3 (alkB homolog 3, alpha-ketoglutarate dependent dioxygenase)
- ORC4 (origin recognition complex subunit 4)
- HADHA (hydroxyacyl-CoA dehydrogenase trifunctional multienzyme complex subunit alpha)
- NTRK3 (neurotrophic receptor tyrosine kinase 3)
- SPSB1 (splA/ryanodine receptor domain and SOCS box containing 1)
- ZNF408 (zinc finger protein 408)
- BET1 (Bet1 golgi vesicular membrane trafficking protein)
- IGSF5 (immunoglobulin superfamily member 5)
- ALOX12B (arachidonate 12-lipoxygenase, 12R type)
- ABRAXAS1 (abraxas 1, BRCA1 A complex subunit)
- IQCK (IQ motif containing K)
- EXOSC2 (exosome component 2)
- CD46 (CD46 molecule)
- PRRC2B (proline rich coiled-coil 2B)
- GHITM (growth hormone inducible transmembrane protein)
- KLF6 (KLF transcription factor 6)
- ETS1 (ETS proto-oncogene 1, transcription factor)
- ZNF320 (zinc finger protein 320)
- CLBA1 (clathrin binding box of aftiphilin containing 1)
- ANKRD17 (ankyrin repeat domain 17)
- SYN3 (synapsin III)
- ZHX2 (zinc fingers and homeoboxes 2)
- OSBPL9 (oxysterol binding protein like 9)
- PYM1 (PYM1 exon junction complex associated factor)
